Gene list: BRD-K64577478
Species: Homo sapiens
Database: Harmonizome dataset LINCS L1000 CMAP Chemical Perturbation Consensus Signatures
Set type: small molecule perturbation
Association: gene-small molecule associations by differential expression of gene following small molecule perturbation
Measurement: gene expression by L1000 assay

Increased expression (240):
MT1X, ADAMTSL2, LEP, PIWIL2, CIDEC, TTC19, GATD3, ACTMAP, ABHD14A, ADIPOQ, VPS37B, WSCD1, GCAT, GAS2L1, SPATA6, GRTP1, NFIB, STXBP2, TIMP4, THOC5, SFXN1, NF2, ANK2, NEUROG1, RHOF,
PLIN1, CSPG5, CRYBB2, TTC38, SSTR5, NLGN3, CTSW, ACACA, FANCA, CYP2A13, NOS2, CXCR3, PDSS2, RNFT2, AP5S1, COMMD4, ENTPD6, AQP7, CCNJL, WDR6, BCAS3, ZNF696, ERI3, EEF1D, TTLL5,
ADGRL3, DRG2, SLC1A7, TBL2, NOC4L, RHBDD3, ZNF669, ADAM17, POM121, POU3F2, C1orf56, CITED1, EMC9, EBF2, MAB21L1, GSTM2, PFAS, ANKFY1, JPT1, LAMA2, ACHE, GPX3, NEFH, ACKR1, CCDC57,
DECR1, DENND2A, ZMAT5, GGT5, TMPRSS2, CEP112, SAP30BP, KRT19, OCEL1, DDRGK1, AKIRIN1, MYBPC3, MMP2, RBPJL, DDX11, PDGFA, CNNM3, TNMD, RPGRIP1, ARID5A, PDLIM1, LILRP2, LIMK1, RPH3AL, HDHD3,
SAMD4A, FZD2, TBC1D16, SLC6A11, ALX3, FABP3, ASTN2, OSBPL7, NAA40, BIRC5, CLPP, NDNF, IFNAR2, SFPQ, PDXK, DPY19L1, CDH22, KLHDC8A, SURF2, SASH3, KIF16B, LPCAT3, NPHS1, ZNF79, ZBTB16,
TNXB, SLC52A2, CTNND2, PHF7, ANKEF1, TRIM9, CIB2, DNAJB12, LRP8, MAZ, ENDOG, OXCT2, IMPDH2, IDUA, SYTL2, PTH1R, GRWD1, JAM2, PCDH9, GTF2F1, CSK, PTPRS, SPI1, SLC67A1, SHARPIN,
NIPSNAP1, SFXN3, PYY2, CHST11, NTRK3, ESR2, GRK6, SURF1, RAB8A, GPD1, PVR, ADRA2B, G0S2, KCNQ2, VAV1, TMEM214, ACACB, ESPN, P3H4, SLC19A1, MRGBP, KIF1C, SHOX2, ETV3, LINC01565,
CRYBB1, SOBP, SLC7A6, GPC3, SFRP5, NUDT18, ZNF821, MATN2, NOP14-AS1, MARCKSL1, TOE1, RAD51D, R3HCC1, UNC119B, FER, KCNIP2, TNP1, METTL2B, BACE2, TPI1, LAMB2, SLC4A2, UQCR10, SLC4A7, TRABD,
GSTM1, TEX264, CARMIL1, PRDM8, GALR1, VPS4A, ECE1, RITA1, SEMA6B, OPA3, PXDC1, AOC3, ALOX12B, IRGQ, ENO2, MT1HL1, CAPN5, BLTP2, ERCC1, NECAB3, C12orf43, ARPC4, ZNF711, SORBS3, KCNJ16,
EIF3G, FAM168A, DENND2B, GGT1, TNN, RND2, PSPH, SLC25A10, P2RX3, CILK1, NDRG3, CFAP410, PMP22, GRIK1, SOX12

Decreased expression (241):
HSP90B2P ITGB5 STK25 DUSP11 CDK2 CHST1 UBE2A CBR1 SEPTIN2 PTGS1 NDUFA10 LGR5 MTO1 ARPC2 CXCL10 TTN KLF8 STX1A IFNA4 ST6GALNAC5 SLC38A2 PIK3R4 IFNA7 RCOR1 LPAR3
TFAP2A SCP2 GOLGA5 KHDC4 ATP2C1 GAD2 STAM NCK1 OR2S2 SORBS2 NT5E FCHSD2 TRIP11 CD46 CTAGE9 ZNF507 ANKS1B PDE4DIP MTX2 CXCL9 SIPA1L1 TLR3 RBM4B OVGP1 THAP9-AS1
COPB1 CLEC2B ZNF451 TUBB1 SLC35A1 SERPINB2 GAS6 YTHDF3 TMPO FEM1B COPS5 DRC11 DLGAP2 CDH13 CLEC1B SERPINI1 LECT2 SCFD1 SYF2 EMC2 MEX3D NRGN DCTD IDI2-AS1 PLSCR1
SCGB1D2 TBC1D12 TGDS TMPRSS4 LMAN1 DR1 RPS6KA5 MPL TRMT11 OTC DSP TAP2 ZNF835 RSRP1 ST18 PPP2CA RIOK2 EED PCSK2 SDS SYPL1 UBXN4 CD200 PCDH17 MELK
ZNF75D NMBR CUL3 RTCA STK38L MED17 PABPC1 GMCL1 IL4R PPWD1 BNIP2 PTPRN SAMD9 COPB2 OPTN PLAA GLS2 SP100 EGLN1 IFNA21 SKIC3 COL15A1 KRCC1 CYP2J2 CAMKV
BST1 EIF4A2 ABI1 LDB2 IFNA10 HSPA1A ITGB1BP2 PKN2 PAPSS1 SMC4 LIG4 MFN1 CDC5L CEL COPS8 OR12D3 IFNA17 N4BP1 SF3B1 AVL9 KCNN3 NECAP2 CXCL11 PER3 DYNC1LI1
SH3BP4 MTDH IFNA16 MAPK8 MORC3 BCL11A CDK7 TJP2 CDC16 IQCB1 RTP4 EDRF1 ZNF22 GPR37 USP15 HJURP EIF3E CD14 CDC50A POLR1HASP DHX57 RIMBP2 RTF2 KCNH2 ETFA
HLA-DOB SLCO1B1 RRH SYT13 FBXO38 SCGB2A1 DNAJC9 LRRFIP1 RAP1A PGGT1B ITIH4 GABRA4 ELF1 GNAI3 ACAP2 BUB1B CREG1 MED23 URI1 CA1 WDR26 SHANK2 GTF3C3 TTC17 SENP6
POLR1C RANBP9 ANP32E GRHL2 HBS1L PSMD1 CYP2E1 AZF1 IFIH1 MAP3K7 ICMT ANKRD12 DLK1 WRAP73 TOPORS ADCYAP1 POT1 KLK8 AHR LRRC31 ADAMTS6 CD164 SERPINE2 SPP2 WIPF2
EYA3 DUSP4 LY6H CHST4 PDS5A ANKRD55 TCAF1 TDP2 JCAD UVRAG HOXB2 TP53BP2 MAS1 APOBEC3G ASF1A MRPL44
